Organism: Homo sapiens
Source: Harmonizome dataset CMAP Signatures of Differentially Expressed Genes for Small Molecules
Set type: small molecule perturbation
Association: gene-small molecule associations by differential expression of gene following small molecule perturbation
Measurement: gene expression by microarray

Increased expression (97):
ACE2, ACTC1, AFDN, APOC4, ARHGEF15, ARSA, BEST1, BRF1, BTN3A1, C11orf21, CA6, CACFD1, CAMK4, CASP2, CBS, CDC25C, CDK5R2, CFAP70, CILP, CNPY4, CSHL1, DCTN1, DEPP1, DNAJB5, DTNA,
EDRF1, ENOX2, ERN1, ETS1, EXOSC1, FAM149B1, FNDC11, FOS, FOXD2, FOXG1, FOXO4, HFE, HPN, IL6, KLHL24, KLK12, KRT17, LIMD1, LINC01587, LOC202181, LPL, LRRN2, MAP2K7, MYCNOS, NACAD,
NDUFA2, NR4A2, NUPR1, NXF2, OBSCN, OVOL1, PELI2, PGGHG, PLK3, PODNL1, PPIL2, PRY, PTCRA, PTGIS, PTGS2, RABEP2, RALGPS2, RARRES2, RBFOX1, RBM34, RND1, RORC, RPL7, S100A5, SAMD4B,
SASH3, SCN11A, SERPINA1, SH3BP1, SH3PXD2A, SLC17A7, SLC7A8, SMAD1, ST7L, TEF, TEX13A, TMPRSS11D, TMPRSS2, TNFAIP3, TPP1, TRIM48, UGT2B15, VWA5A, WIZ, WNT3, ZC3H13, ZFP36L1

Decreased expression (100):
- ADCY6 (adenylate cyclase 6)
- PFKFB4 (6-phosphofructo-2-kinase/fructose-2,6-biphosphatase 4)
- FBXO31 (F-box protein 31)
- XRCC3 (X-ray repair cross complementing 3)
- TRPM2 (transient receptor potential cation channel subfamily M member 2)
- CNGA1 (cyclic nucleotide gated channel subunit alpha 1)
- APLP1 (amyloid beta precursor like protein 1)
- CIDEB (cell death inducing DFFA like effector b)
- MOGS (mannosyl-oligosaccharide glucosidase)
- PAQR4 (progestin and adipoQ receptor family member 4)
- HDAC7 (histone deacetylase 7)
- RPA4 (replication protein A4)
- LMCD1 (LIM and cysteine rich domains 1)
- ASCC2 (activating signal cointegrator 1 complex subunit 2)
- SLC25A15 (solute carrier family 25 member 15)
- PC (pyruvate carboxylase)
- PACC1 (proton activated chloride channel 1)
- WNT16 (Wnt family member 16)
- MTA2 (metastasis associated 1 family member 2)
- RPRM (reprimo, TP53 dependent G2 arrest mediator homolog)
- MCM10 (minichromosome maintenance 10 replication initiation factor)
- UNC93B1 (unc-93B1 regulator of TLR signaling)
- PACSIN3 (protein kinase C and casein kinase substrate in neurons 3)
- KIAA1549L (KIAA1549 like)
- PLA1A (phospholipase A1 member A)
- PLEKHF1 (pleckstrin homology and FYVE domain containing 1)
- TRAIP (TRAF interacting protein)
- AGMAT (agmatinase (putative))
- KMT5A (lysine methyltransferase 5A)
- SMO (smoothened, frizzled class receptor)
- LRP3 (LDL receptor related protein 3)
- CHMP1A (charged multivesicular body protein 1A)
- CISH (cytokine inducible SH2 containing protein)
- DOCK1 (dedicator of cytokinesis 1)
- SERPINB2 (serpin family B member 2)
- GDAP1 (ganglioside induced differentiation associated protein 1)
- C1S (complement C1s)
- SCIN (scinderin)
- ZNF276 (zinc finger protein 276)
- SLITRK5 (SLIT and NTRK like family member 5)
- CCDC86 (coiled-coil domain containing 86)
- ARHGEF16 (Rho guanine nucleotide exchange factor 16)
- MBD5 (methyl-CpG binding domain protein 5)
- SLC9A1 (solute carrier family 9 member A1)
- IL12A (interleukin 12A)
- STIM1 (stromal interaction molecule 1)
- IL12RB1 (interleukin 12 receptor subunit beta 1)
- ZNF141 (zinc finger protein 141)
- PTK7 (protein tyrosine kinase 7 (inactive))
- CSF1R (colony stimulating factor 1 receptor)
- DNAAF11 (dynein axonemal assembly factor 11)
- TUBA3D (tubulin alpha 3d)
- SMYD5 (SMYD family member 5)
- CCDC85C (coiled-coil domain containing 85C)
- ATF7IP2 (activating transcription factor 7 interacting protein 2)
- WDR3 (WD repeat domain 3)
- DEAF1 (DEAF1 transcription factor)
- GNA14 (G protein subunit alpha 14)
- YY2 (YY2 transcription factor)
- TNFSF12 (TNF superfamily member 12)
- ATAD5 (ATPase family AAA domain containing 5)
- DBNDD1 (dysbindin domain containing 1)
- LIME1 (Lck interacting transmembrane adaptor 1)
- NCALD (neurocalcin delta)
- C12orf43 (chromosome 12 open reading frame 43)
- BCL11B (BCL11 transcription factor B)
- FAM131B (family with sequence similarity 131 member B)
- AOC2 (amine oxidase copper containing 2)
- H1-0 (H1.0 linker histone)
- NRTN (neurturin)
- CES3 (carboxylesterase 3)
- DDX51 (DEAD-box helicase 51)
- PHF14 (PHD finger protein 14)
- MDFI (MyoD family inhibitor)
- NPR3 (natriuretic peptide receptor 3)
- SH3TC1 (SH3 domain and tetratricopeptide repeats 1)
- USP18 (ubiquitin specific peptidase 18)
- ALDH1B1 (aldehyde dehydrogenase 1 family member B1)
- USP21 (ubiquitin specific peptidase 21)
- PKN1 (protein kinase N1)
- SLC46A3 (solute carrier family 46 member 3)
- ANAPC2 (anaphase promoting complex subunit 2)
- TUBA3C (tubulin alpha 3c)
- NID2 (nidogen 2)
- ZNF180 (zinc finger protein 180)
- OGDH (oxoglutarate dehydrogenase)
- LOC390998
- BTBD2 (BTB domain containing 2)
- IFI44L (interferon induced protein 44 like)
- RNF216 (ring finger protein 216)
- PAX9 (paired box 9)
- CYP27B1 (cytochrome P450 family 27 subfamily B member 1)
- GRAMD4 (GRAM domain containing 4)
- ZNF702P (zinc finger protein 702, pseudogene)
- RAC3 (Rac family small GTPase 3)
- NEUROD4 (neuronal differentiation 4)
- MXRA8 (matrix remodeling associated 8)
- ANKH (ANKH inorganic pyrophosphate transport regulator)
- EPN3 (epsin 3)
- ASPSCR1 (ASPSCR1 tether for SLC2A4, UBX domain containing)

Set: fluphenazine-4461
